BRD-K23556321
Homo sapiens, Harmonizome dataset LINCS L1000 CMAP Chemical Perturbation Consensus Signatures

Set type: small molecule perturbation
Association: gene-small molecule associations by differential expression of gene following small molecule perturbation
Measurement: gene expression by L1000 assay

Increased expression (204):
IL37, ASCC3, IL36G, FLRT3, NGFR, CHAC1, SCGB2A2, DDX11, IL36RN, LCE2B, PPP2CA, ACSL4, SARS1, AADAC, CMA1, TSLIG3A, YIPF4, RNF5, RAP1A, CFB, EDNRB, SH2D3C, CNPY3, ABCA8, AGL,
TIMM23, ASS1, RTN2, TBCB, PPEF1, RUNX1T1, DCHS1, ITGA4, KLK7, NR4A2, CNTNAP2, FBXW2, MTRR, UFM1, MYH8, ALDH7A1, PLAAT3, RAP1GDS1, OGFOD1, EIF4G2, CCDC198, PLK2, CELF2, ELOVL4, FRMPD1,
PEG10, MMP10, GALNT10, SULT1C2, SLC5A1, TNNT2, ITPR2, TCHH, CCNA1, NEFM, RAB33B, OXTR, SH2B3, AVL9, CYP3A7, SCGB1D2, ST6GALNAC5, DUSP6, INHBE, KRT75, PANX1, ABCA12, HADHB, ANK2, MICU1,
GAS2, ITSN2, LY6G6C, ACTA1, KRT23, CRNKL1, PHF24, ACSL1, SLC17A1, TNNI1, FGL2, HYAL1, SEL1L, LRTM1, PREPL, REEP1, CAPZA1, RNGTT, GTF2F2, SGCE, TLR7, HSPA4L, FUT1, SNTB1, DHCR24,
PLXNC1, DOCK10, TMED5, ARSJ, MYH3, PTPRA, CNGB1, PIP, DEFB4A, STK10, NOAZFP, INSL3, BDNF, TAC1, MCFD2, SPRY4, WWP1, ATP6V1B1, KLK6, TNNC2, NUP88, PROS1, RAPGEF4, FETUB, MKKS,
PTPRG, PRKAA1, ABCB4, UBE3B, DSC1, CTH, GNAT2, HNRNPAB, GOT1, AZGP1, AGTR1, CER1, ACTL6A, PLAT, PLG, SLAMF7, EPB41L3, RPS27L, HSPA6, MYBPC2, NTRK1, CDC14A, CMKLR2, SEC23B, ADCY7,
SEH1L, MYF5, IFNA6, FKTN, SKIC3, PMCH, TDO2, HSPA12A, SLC17A6, ANKRD27, RBMS3, PMCHL1, UNC93A, ATP5PB, SCN9A, C4BPB, SERPINA5, MYOZ2, TFRC, ZFP36, SEC31A, RORB, CYP17A1, NARS1, FAM30A,
UGT2B4, KDR, TNFRSF10B, VNN2, TEX13A, MARCKS, TMED7, HECW1, DPYS, SLC28A3, TAF2, WDR7, HSD17B8, CPSF6, NR1H2, ADGRF5, HARS1, SNX29P2, HAL, SNRPB2, ACHE, UBE2N, RAB7A, ANXA9, ERAP1,
DYNC1LI1, GRPR, ATXN3, ATG10

Decreased expression (215):
SLC26A10P CBFA2T2 HOXD11 GPR132 NINL BMP8A CSGALNACT1 HGSNAT FOXG1 ZBTB14 TRAPPC9 RAMP1 GALNT12 MNX1 COMT EFHC2 MZT2A AGBL2 FGFR3 FAM120C LOC155060 TSNAXIP1 DPP6 CEBPD DLX5
ST14 MKS1 MEPE DYNC1I1 ZNF692 MMP14 FURIN ADCY6 GPR162 POLE LRRC23 TSPOAP1 HIP1R NPHP4 GPX7 ERCC3 NEIL1 PLCG1 BBOF1 MYO5C KLHL22 ELANE LRP1 HOXA11 UCKL1
FOXC1 DNAAF1 PDE9A NFRKB SLC25A6 RHPN1-AS1 PERP ACOT11 TTLL3 CTNNBIP1 C1orf35 CD5 UCHL1 DHX35 SPAG11B BCORL1 ZNF767P ABCG2 CTSB ZNF771 EGLN1 CEP290 MYH11 PLTP LDHB
CREBZF CHAF1B TMEM134 ZNF75D PARP16 KIF18B NXPH3 IDUA FAM153A KLRC3 PLN INTS1 CD9 CCNO EEF1AKMT3 IBSP DIXDC1 DPY19L2P2 POMZP3 DENND4C ESPL1 GTF2H5 TAF4 TXNRD2 CACNA1H
HMGN1 LUC7L HIRA DIDO1 MST1 RAB25 POM121L9P NMB PDE8B RSPH14 AGPAT3 SH2D1A RNASEL NPRL3 IFNB1 RAG1 PCSK1N CBY1 KREMEN2 CCL18 A4GALT ZNF117 CDCP1 BARX1 FIRRM
SETD1A PBX1 GNB5 NCAM1 OLIG2 P2RX2 WDR73 TXNRD3 HOXD10 SAXO6 GDF9 CCDC85B GNAZ INTS5 CXCR3 ZNF507 DEXI ZNF248 PCDHGA9 ASIC4 MTCH2 GPRIN2 IFT81 PRSS22 DSCR4
CLDN15 CCT8L2 B4GALNT1 ENTPD3 KIF5C LY6G5C ACTR8 XPA FUT9 RECQL4 H2AC8 KDM7A SLC22A5 ZNF273 KLF3-AS1 SCAND2P ADRB3 ATP4B CBX6 SLC6A8 TRMU RIBC2 ING4 ALOX15 HTR2B
AGO1 GALNS ATP5MG ACTL8 SETD4 TPSAB1 MSL1 IRF5 TMED1 APBA2 SNTA1 GCHFR ZNF467 SLC19A1 CRYGB ZDHHC4 CAMP GGA2 SPP1 VTI1B TFDP1 TAFAZZIN CHD1L EYA1 KLHL9
BCR ZNF276 RBMX2 ACTR5 ANGPTL4 NCAPH PRY PKD1 TRAF3IP2 GLUL CYP2F1 SPAG4 LSM14B LZTR1 GPS1
